Organism: Homo sapiens
Source: Enrichr library RNAseq Automatic GEO Signatures Human
Set type: genes differentially expressed between conditions of a GEO RNA-seq study

Up-regulated or higher (250):
AASS, ABCC3, ABHD4, ACIN1, ADAM12, ADAM20, ADAM20P1, ADAMTSL4, AGPAT4, AKAP10, AKAP13, AKAP9, ALDH3B1, ALS2CL, ANKRA2, ANXA1, ANXA4, AP3S1, ARID4A, ARL14EPL, ARRDC4, ARVCF, ATF3, ATG12, ATG14,
ATG2B, ATOSA, BAZ2B, BBC3, BCO2, BDP1, BKGD, BLZF1, BRD10, BSDC1, BTG2, BTN3A2, C11orf86, C19orf33, C1QTNF7, CAPS2, CAVIN1, CBLB, CCDC90B, CCNDBP1, CDIN1, CEP290, CLBA1, CLEC18B, CLK1,
CNTN2, COL4A5, CPLANE1, CPNE1, CREBRF, CWC25, CYTH1, DCAF6, DGKA, DLG5, DLGAP4, DMRTA1, DNAAF9, DNAI3, DPH1, DTWD1, DUSP8, ECHDC2, EEIG1, ELAPOR2, ENPEP, EPB41L1, FAM20A, FAM229A, FANK1,
FBXL2, FHIP1B, FOXP2, GBF1, GCC2, GLDN, GOLGB1, GRAMD1B, GRHL3, GULP1, HBP1, HEATR5B, HECTD4, HERC4, HMBOX1, HSPG2, IFT140, IL18, IL6R, INPP1, INTU, IP6K2, IRS1, ITPKC, JMY,
JUND, KATNIP, KDM4B, KDM4C, KDM5B, KDM6A, KIAA1217, KLF2, KLF3, KLF7, KMT2C, KMT5B, KRT8P4, LAMB2, LIPH, LRRTM2, LTN1, LVRN, LYST, LZTFL1, MAPK8IP3, MARF1, MAST4, MAU2, MBD5,
MBTD1, MBTPS1, MDM2, MGRN1, MIDN, MINAR1, MKNK1, MKRN5P, MOK, MXD1, MXD4, NCOA3, NIPAL3, NKTR, NR1H2, NT5C2, NTPCR, OGA, OSBPL9, PAN3, PAPSS2, PBXIP1, PCMTD1, PDE8A, PHKB,
PHLPP1, PI15, PLA2G6, PLCB1, PLCD3, PLK5, PNISR, PNRC1, PPL, PPP1R15A, PPP1R3B, PPP4R1L, PSD3, PTPRH, RAB3GAP2, RAB5A, RB1CC1, RBM48, RBM5, RBMS2, RETREG3, REV3L, RGS6, RHOB, RIOK3,
RP11-437B10.1, RP11-64D22.5, RP5-1049N15.2, RPS27L, SAT1, SATB1, SCEL, SEMA3D, SEMA6A, SH3D19, SIPA1L3, SLC25A36, SLC35F5, SLC44A5, SNCA, SNX13, SP140L, SPOP, SSH2, STAT6, STK40, SYBU, SYT12, SYTL1, TAB3,
TAF1D, TAS2R13, TBC1D23, TBC1D9, TBX15, TCAIM, TET2, TFPI, THSD1, TJP3, TLK2, TMC5, TNFRSF10C, TNFRSF1A, TOM1L2, TP53I3, TPD52L1, TRAFD1, TSC22D3, TSHZ2, TSPAN1, TTC17, UFM1, UHRF2P1, UNK,
USP25, USP53, VEZT, VWA7, WBP1L, WDR19, WIPI2, WNT9A, WSB1, YBX3, ZBTB7A, ZFPM2, ZMIZ2, ZNF160, ZNF219, ZNF227, ZNF395, ZNF518A, ZNF561, ZNF608, ZNF711, ZNF823, ZPR1P1, ZSWIM4, ZSWIM6

Down-regulated or lower (250):
MSH2, POLD1, UBE2S, SLBP, MCM4, PABIR2, DSCC1, SLC39A6, MRPL35, ARHGAP33, STXBP5L, CDCA8, H3C14, CLSPN, H2AC11, H4C14, TBCD, KPNA2, CDC20, H2AC13, PRPS2, TYMS, SLC26A6, BUB1B, TOP2A,
CDCA3, RRM1, TUBA1B, KHDRBS1, BUB1, H2BC11, H3C10, H2AC12, STIM2, CDK11B, ASF1B, ZNF503, SESTD1, PIMREG, CCNA2, TCP1, H2BC7, ACTN1, DLGAP5, SH3BP1, PRNP, CHPF, H2AZ1, H2AC19, BAG5,
TMPO, CDC6, H2BC17, TUBB4B, HELLS, LRP8, PPARGC1B, SGO2, STARD7, H2AC14, MKI67, H3C2, RPL19, GLO1, SUV39H2, HS6ST2, WNK2, SPRY4, MLPH, ARHGAP11A, PASK, CKAP2, SEPTIN3, MCM6, GCH1,
PEG10, SLC43A3, H3C13, SMC2, RACGAP1, TK1, PGP, H2BC13, CYB5B, RECQL4, GPX8, SPAG5, PBK, ITGB1, PLK1, NCAPG2, SET, CAMK4, PPIH, CDC25A, ARF5, PTDSS1, CACYBP, H2BC18, GCSH,
H2AC7, ETV4, PLCG1, PCNA, DGCR8, CSE1L, H4C4, RP11-159D12.5, ADGRB2, H3C12, TPPP, MGME1, H2BC4, TUBG1, IQGAP3, CENPN, GSTP1, B3GNT2, ADISSP, LONRF2, SLC30A3, CENPM, H2BC12L, SERPINE2, H2BC14,
TAP2, SIRPA, ANP32E, PIGK, MTOR, GTSE1, AURKA, NCOA4, H1-2, PHLPP2, VDAC1, HASPIN, WDR46, P3H3, ATAD2, SLF2, BPNT2, HAUS6, SIX4, MCM8, SKA3, ACLY, STIL, H2AC17, CCT8,
SIGMAR1, CTNNB1, H4C2, H4C3, TUBB, FRAS1, GRPEL1, ASPM, UGGT1, TOPBP1, CELSR2, CCT6A, CDKN3, TERT, TMEM203, H4C5, TSN, MINPP1, TPX2, RAPH1, KPNA3, ATP1A3, PGM2, AUNIP, SCRN1,
AMOTL1, DPYSL2, IARS2, TXNDC5, CDK1, DHCR24, NXPH4, RBM15, GRK6, HNRNPF, TMEM201, LAMP2, TMED10, FN1, H1-4, ATP1B3, CDCA2, IER3, SLC5A3, CDK11A, BCAP31, H2BC12, RP1-34B20.21, MCM7, CCDC47,
BOP1, RAB5C, CIP2A, SDF2L1, RFC5, SAE1, PHTF2, HNRNPAB, HES1, PSRC1, WARS1, LPGAT1, MCMBP, CDV3, KHSRP, H2AC20, H2AX, ADAM19, ESPL1, SACS, PTPRU, CCNB1, GGCT, KIF22, FEN1,
TROAP, B3GAT3, NEDD1, CHRNA5, HES4, CHTF18, ST14, AURKB, PKD1P5, RFC4, NUF2, H4C11, BZW1, RTKN2, H2AC4, MED12L, SLC12A2, ERVMER34-1, UBE2C, ANLN, H3C15, SELENOI, DEPDC1, CORO1C, TFCP2L1

Set: Cdk11 Required Replication-Dependent Histone GSE118051 1
Study: GSE118051
